BRD-K06743908
Homo sapiens, Harmonizome dataset LINCS L1000 CMAP Chemical Perturbation Consensus Signatures

Set type: small molecule perturbation
Association: gene-small molecule associations by differential expression of gene following small molecule perturbation
Measurement: gene expression by L1000 assay

Increased expression (314):
SACK1E, GADD45G, SHANK1, KCNIP2, B3GNT3, ELAVL1, CLDN18, SRR, NOS3, AMDHD2, ARFIP2, SLC19A3, STX10, LRRN3, RAB40C, POM121, SLC7A6, ZC4H2, CAMKMT, PCDHA5, PDE1B, HDHD3, H2AZ2, POMC, PHYH,
TFF2, FER, SH3BP2, VILL, GSN, TAF6L, RFX2, ALX3, PDLIM1, FSTL3, BTNL8, HOOK2, EPAS1, MRPS18A, TMEM259, ZBTB7B, ADPRH, GATA4, GPR161, ZNF428, CAMK1D, IBA57, DSTN, PML, CFAP298,
SOX2, GLTP, DNAJC22, SNN, CYP4F12, PLXNA3, PYY2, NPAS1, LINC01260, CHPF2, ZNF821, SLC17A5, PPIL6, P2RX4, LFNG, AP4M1, CCL1, ZNF576, GAST, SLC13A2, SIT1, ZNF276, CAPN5, PRELID3A, SLC50A1,
PSKH1, MELTF, NPR3, NIP7, ARRB1, ADAM15, FGF6, CFLAR, ZDHHC24, IER3IP1, CHRNB1, GCK, SIX6, CIDEC, NT5C, CHI3L2, S100A4, CORO2A, IGFALS, GALK1, KCNAB3, KLK14, RIPOR1, PDE11A, CD1B,
MDFI, RARG, TOP6BL, DGCR6L, TRPV4, PRMT7, CCDC134, RASA3, ZNF219, PYY, IDUA, AP1S2, THRAP3, CDKN2B, PHKG1, GSR, FAM107A, UNC119, SLC6A7, MRAS, LEP, SENP3, LGI2, ANKRD1, GIPC1,
RPL23A, RPS4X, PAX6, PRKCG, KRT83, FTSJ1, ABI2, TCP11L1, ACTR1B, APBA1, AGK, IL17RC, PMVK, OPLAH, PLEKHH3, ARMC6, TEF, RFC2, CHMP1B, CRTC1, SLC4A4, UBE2G2, ELP3, PCDHA3, LIPE,
TFDP2, GPD1, ZBTB25, RFX1, APBB3, ELAC1, CLCN2, SPEG, BPHL, STAT2, CLDN15, PRR7, RAB4B, C1QBP, LMO1, RPS23, ZMAT3, PDE3B, DNASE2, ACYP2, AGPAT3, MAPRE3, UPK1B, LRFN3, OSGEP,
ATP2B2, MYL9, ARSD, ESPN, MYBPC3, IGFBP3, XYLB, GKN1, ZBTB32, HNF1A, UTRN, GLP1R, RPL9, AAAS, PPP6R2, ALOX12B, ME2, RSU1, BAG1, IL18BP, IL36A, EXOG, CYB5B, AQP8, PYCR3,
DDX51, ERF, NMT2, ASIC4, ACE, CHPF, TBC1D22A, GSDMD, CDK9, PDSS1, EDC3, ADGRG1, LRRC23, CYP2D7, MEGF8, TRIM16, TRPM6, HPGD, COMMD3, GUCA1B, SLC14A2, TAOK2, COQ3, EIF2S3, MUTYH,
CYB561, PAK6, LIAS, RAB11FIP1, AQP7, SCAND2P, RNF141, PTCH2, MCPH1, COQ4, PRKRA, HS6ST1, ECH1, ROBO3, VEGFB, PLCH2, PCYT1A, OR7E14P, IGF2-AS, KRT19, PPP5C, ST3GAL2, PER1, PTCRA, LMX1B,
PHAF1, TCEA2, RARA, DDR1, TM4SF5, GUF1, TPM4, ABCF2, CRYZL1, VIL1, BCAS4, NOP14-AS1, PPARG, TTYH1, TULP1, CDKN1C, PACS2, DDA1, ASAP3, TRAK1, SCNN1D, MXD4, BTNL3, TSPAN3, UNC45A,
YAF2, FKBP5, BAX, TPSD1, WNT8B, AGPAT2, CASP6, MPDU1, BATF3, SAMD4B, LRRC42, DUSP1, HDAC11, BMP10, HR, NFKBIA, EYA2, ERC2, MAPK3, NOL12, TIMM50, SLC6A4, TSLIG2, KDELR3, CDC37,
ADRA2B, ADAMTSL2, PFKFB1, SST, PGAP1, PDK1, GSTM2, DOC2B, GINS4, KCNQ2, NOS1, RPL39L, IER3, PSD4

Decreased expression (228):
RAC1, GRM5, CSE1L, H2BC12, SNX19, ATP5ME, TMX2, CDK13, USP12P1, STAU1, G3BP1, MMP1, DEPDC1, EIF3B, PTTG1, NOL9, MMP3, UBE2Z, PSEN1, REN, CYP7B1, UBE2C, SNW1, PHGDH, HS3ST3A1,
TMEM258, BCOR, OR7E24, SPTA1, DPF2, TNFSF13B, LINC00588, SYNJ1, EPOR, STAG2, TMEM39B, ERLIN1, TOMM34, FEN1, FOXN2, RPRD2, ARHGEF12, TBK1, CDCA8, MRM2, ABCC5, CREBBP, RBL2, MMP27, COL15A1,
OTUD4, BCAN, WAPL, EVC, PRUNE1, PICALM, OTUD3, LRRC14, GRM7, TXLNA, ZNF410, GOLGA8H, GARS1, FOXO3, SMG8, H2AX, VPS37C, INTS6, SETD1B, ZNF257, CD320, FGF4, YY1AP1, PDZRN4, CPEB3,
KIR2DS4, BRD8, ADH6, USP22, CNGB3, UQCRB, REG1B, PI4KB, WDR44, RNF43, HDAC1, RACGAP1, COX8A, ZNF148, RBM22, TBX3, MFAP1, TBC1D12, ZEB2, SLC34A1, EIF3D, MED8, NFS1, CSN1S1, EOLA2-DT,
MFN2, SUPT4H1, KIF4A, ICMT, CHD8, RNPS1, CXCL1, SIM1, AURKA, SIRT1, DDIT3, SMARCA2, REST, ENO1, SPEN, NUP50, NPVF, LTN1, USP21, TOP2A, PTPRN, KIF13A, SGCD, P2RY13, ATG2B,
AP2M1, DYNLRB1, HBBP1, AREL1, FBXO7, CNOT1, VDAC3, CPNE1, ETF1, CCL4, TRPV5, MORC3, ARIH2, CCNF, ZCCHC2, RIPOR2, SIK3, ZWINT, KLF11, CCNI, DROSHA, ARID4A, DIAPH3, MYO1F, CUL5,
MNDA, UBR4, ZNF280B, IL3, RBPMS, EIF4E2, ZCCHC14, PIK3CD, SF3A3, POLR2A, ZBTB6, CDC42EP3, GSK3B, HLA-F-AS1, ZFP64, FOXM1, ZMPSTE24, BTN1A1, CTCF, DRICH1, CHERP, TFIP11, ADAMTS9, TTI1, MAEA,
PYHIN1, ZBTB11, CABYR, PRPF3, RNF10, PRKAB2, CDK1, AKAP10, ZNF492, DDI2, ZNF263, CASP1, ATMIN, ZCCHC8, ZNF318, EIF3H, IL13RA2, APOOL, C2orf42, KIAA0930, MMP7, GRM6, COIL, HTR2C, EI24,
ZNF268, NID1, DUOX2, ARL6IP1, IRF2, SECISBP2L, AIRIM, SELP, SLCO1B3, TM9SF2, CHIA, INTS15, TENT5C, CDC23, LECT2, RETREG3, UTP3, SIGLEC1, NAA50, ATG14, RBM15, RNF114, AMMECR1, YTHDF3, POLD3,
SF3A1, PDPK1, SLITRK3
